# linc1581 experiment 146

Organism: Mus musculus
Source: LncRNA2Target, expression changes after lncRNA knockdown or overexpression

Genes that go up (71):
Ube2l6, Reep5, LOC676708, Csrp1, Peli3, Dach1, Sox8, Cmtm3, Sorcs2, Ddn, Akap5, Cnn1, Lrrcc1, Klhl18, Ifi44, D430041D05Rik, Blcap, Foxb1, Zswim6, Nav3, Dock11, Clvs2, Gbp9, Or4p23, Zdhhc9,
Tex35, Hyal3, Ppef2, Chst4, Ano1, Nudt11, Tax1bp3, Ak5, Nat2, Sfmbt2, Ctif, Gap43, Prb1b, Strc, Zfp469, Znrf1, Wnk4, Mtmr11, Cdx2, H2ac25, Anxa5, Nr6a1, Exd1, Reep3, Kctd15,
Tuba1a, Plut, St8sia4, Cd1d2, Lmcd1, Abracl, Tnxb, Clcn5, Chst12, Tgfb1i1, Rragd, Pyurf, Actg1, Hs3st3a1, Or7g35, 1700003G18Rik, Ppp1r18, Pcdhb21, Itgb3, Flna, Cyp2d13

Genes that go down (153):
Arc, Ribc1, Keap1, Parp16, Cdc26, Dalrd3, Sugp2, Tfb2m, Map3k5, Igsf21, Clcn2, Klhdc9, Cenpm, 1600012H06Rik, 1700037C18Rik, Cgref1, Spc25, Dennd4b, Osgin2, Blvra, Catsperz, Etfrf1, Clint1, Cdk5rap3, Gtf2a2,
Gemin2, Med28, Snx8, Slc12a8, Elavl3, Itgb7, Aars2, Fnbp4, Pick1, Chd1l, Tmem231, Aldh16a1, Moap1, Grb2, Ccs, B230219D22Rik, Tmem129, L2hgdh, Csnk2a1, Necab3, Ccdc88b, Itpka, Myo7a, Snx25, Prx,
Galnt6, Tbcel, Calca, Tm7sf3, Ctdspl2, Rnaseh2a, Wasf1, Ckap2l, Syce2, Psmc3ip, Acads, Csad, Mtbp, Whamm, Emc3, Adam23, Nelfe, Tmed2, Rpl36, Rnf141, H6pd, Rabepk, Kif5a, Pop5, Dusp12,
Asph, Lamtor2, Mdp1, Zbtb48, Gdpd1, Ly6g6d, Nadsyn1, E2f5, Tmem107, Dbf4, Ass1, Hopx, Oxct1, Jmjd7, Slc34a3, Ydjc, Tctn3, Abhd14a, Qprt, Ewsr1, Zfp42, Wdr31, Acacb, Med22, Tiam1,
M1ap, Sdhaf3, Fam185a, Smim13, Slc27a3, Ccdc166, Slbp, Cars2, Ankrd35, Epb41l4b, Pafah1b2, Ttk, Osgep, Nod1, Tmem219, Pstk, Chsy1, Zfp764, Poc1a, Pex10, Ctcf, Zfp689, Vma22, Phykpl, Ciz1,
Amhr2, Rad51d, Nphs1, Borcs7, AW549877, Tars3, Fxn, Sh3rf1, Ciao2a, Nbdy, Itk, B4galnt1, Fgf15, Crybg2, Nphp1, Nqo2, Tbc1d5, Rtkn2, Plxdc1, Ndufaf3, Arl5c, Ccdc40, Gnl3, Slc22a7, Sec14l2,
Dab1, Tmed8, Eif4h
